Gene set: CPC019 MCF7 24H-BRD-K78549347-10.0
Species: Homo sapiens
Database: Enrichr library LINCS L1000 Chem Pert
Set type: genes differentially expressed after treatment with a drug or compound
Resource: https://clue.io/

Up-regulated or higher (50):
- SYNGR3 (synaptogyrin 3)
- IL13RA1 (interleukin 13 receptor subunit alpha 1)
- PTK2B (protein tyrosine kinase 2 beta)
- LOXL1 (lysyl oxidase like 1)
- PGM5 (phosphoglucomutase 5)
- ERAP1 (endoplasmic reticulum aminopeptidase 1)
- CAPZA2 (capping actin protein of muscle Z-line subunit alpha 2)
- USP14 (ubiquitin specific peptidase 14)
- ALMS1 (ALMS1 centrosome and basal body associated protein)
- HNRNPL (heterogeneous nuclear ribonucleoprotein L)
- ERGIC3 (ERGIC and golgi 3)
- HOXB8 (homeobox B8)
- CCR9 (C-C motif chemokine receptor 9)
- ADA (adenosine deaminase)
- CGGBP1 (CGG triplet repeat binding protein 1)
- ANXA2P1 (annexin A2 pseudogene 1)
- ANKRD12 (ankyrin repeat domain 12)
- CLN3 (CLN3 lysosomal/endosomal transmembrane protein, battenin)
- NOC2L (NOC2 like nucleolar associated transcriptional repressor)
- ABCA1 (ATP binding cassette subfamily A member 1)
- GLI2 (GLI family zinc finger 2)
- LOC100170939
- ZWINT (ZW10 interacting kinetochore protein)
- ZSWIM1 (zinc finger SWIM-type containing 1)
- MISP (mitotic spindle positioning)
- ZXDB (zinc finger X-linked duplicated B)
- CD47 (CD47 molecule)
- METTL4 (methyltransferase 4, N6-adenosine)
- EP300 (EP300 lysine acetyltransferase)
- ALDOB (aldolase, fructose-bisphosphate B)
- KCND3 (potassium voltage-gated channel subfamily D member 3)
- RPAP1 (RNA polymerase II associated protein 1)
- SMC1A (structural maintenance of chromosomes 1A)
- ZXDC (ZXD family zinc finger C)
- PROS1 (protein S)
- BNC2 (basonuclin zinc finger protein 2)
- ARG2 (arginase 2)
- ZSCAN5A (zinc finger and SCAN domain containing 5A)
- CD81 (CD81 molecule)
- CASKIN2 (CASK interacting protein 2)
- ESR1 (estrogen receptor 1)
- ADH5 (alcohol dehydrogenase 5 (class III), chi polypeptide)
- AMZ2 (archaelysin family metallopeptidase 2)
- ITGA2 (integrin subunit alpha 2)
- B3GALT1 (beta-1,3-galactosyltransferase 1)
- ZWILCH (zwilch kinetochore protein)
- CD209 (CD209 molecule)
- APBB2 (amyloid beta precursor protein binding family B member 2)
- KLHDC8A (kelch domain containing 8A)
- AMDHD2 (amidohydrolase domain containing 2)

Down-regulated or lower (10):
WASHC3, ARHGAP35, QKI, AANAT, CYP2A7, GAPDH, IKBKB, DPF2, EN1, HCG4B
